# SPATS2L

Organism: Homo sapiens
Source: Harmonizome dataset CM4AI KOLF21J CRISPRi Gene Perturbation Atlas
Set type: gene perturbation
Association: gene-gene perturbation associations by differential expression of gene A following perturbation of gene B
Measurement: gene expression by RNA-seq

spermatogenesis associated, serine-rich 2-like.  (NCBI Entrez Gene Database, 26010)

Increased expression (285):
CFL2, OLIG1, MEI1, GDNF, TLX2, SHCBP1L, GPR22, PECAM1, SPRR1B, BRINP2, BRINP3, ADAMTSL5, DMRTC1B, TMEM191C, OR10A2, ZNF503, CDH5, CHRNG, DUXB, ACTG2, MAGEA4, MAGEA3, GPR151, CASP4, PCDHGB3,
IL5RA, LRRC10B, CD68, TNFSF9, EVPL, GAD2, ZNF804A, MEIG1, RHOJ, WFDC13, WNK4, GHRH, ASCL3, LPA, MYL3, GSTT2, SP5, CX3CR1, SPDYE11, NPIPA7, MISP, SETSIP, MUC22, PTGS1, SULT6B1,
MYO1A, CLEC14A, SPHK1, GPRC5A, HLX, SCPPPQ1, CPHXL2, H1-6, MISP3, GIPC3, SUCLG2, MCHR1, ST6GALNAC1, FRG2C, KRT80, FIMP1, FOXN4, DEPP1, ACOD1, RTL9, LOC114841035, TEX53, ANKRD42-DT, CFAP97D2, H3-7,
H3C14, SMIM31, LY6L, GARIN6, H1-8, CCDC187, RSPH4A, MAGIX, MAG, AGT, CLEC3A, IRF8, MAP1LC3C, ERAS, ZNF98, HBA2, KLHL35, WEE2, GJA5, CATSPERD, BHLHA9, MYH15, TAF1L, ABCA9, LGSN,
WNT9B, FAM131C, C9, RGS21, CCR9, PIWIL1, OR2L2, SLAMF1, TMPRSS11A, RPA4, FAM163A, KLHL41, CAMK2B, BPIFB1, SLC6A13, TREH, SMR3B, FAM209A, ENTPD8, ENTPD2, RRH, ISL2, RTBDN, CYSLTR1, FNDC9,
ABCG8, NOG, EDN2, EVPLL, NLRC3, NLRC4, CEBPE, KLHL1, KLHL6, CRYBB3, ANKRD61, ISL1, CHI3L2, ALDH3A1, EFCC1, FAIM2, SLC7A1, CITED1, PCDHAC2, MEIS1, CPN2, DENND2D, CNGB1, TTC22, EVI2A,
HMGB4, TMPPE, CEACAM8, LRRK2, KLK6, SAMD5, HK3, SEL1L2, TPPP2, LRRC3, DMRT1, DLX3, NT5C1B, BCL2L15, NPM2, MBOAT4, DAND5, CD8B, CYP2C19, SP100, PSORS1C1, TUBAL3, TRPM5, ABCA13, POTEI,
TMEM86A, CIB4, TEX38, PATE3, GPRC5D, NCR3LG1, PRAM1, PADI6, TGM4, MAPK11, PRSS50, CASS4, ZMYND15, KCNJ11, FAM219B, MYBPC1, INPP4A, PHLDB2, ZNRF3, UCP2, SRPK2, PSTPIP2, RNF8, HPS1, SUPT5H,
CFAP54, ENPP6, TXK, NRG2, H4C13, EMILIN3, IDI2, SLC10A1, NALCN, SLC15A2, PLCL2, KIAA0930, AOC3, LIMK2, CHRND, DNAAF5, NSMCE3, ATP8B2, GLS, RTN3, RABGGTB, PSME4, SLC27A1, ZNF721, AKAP13,
TMEM245, USP34, ZNF626, TNFRSF10C, ZNF350, RGPD1, ATXN7L2, DTWD2, ZNF521, PARVG, NOL6, IQGAP1, POLK, HS3ST5, ADAMTS1, GPM6A, HEY1, RERE, VSTM4, PDK3, NKIRAS1, SH2D6, AIG1, IGF2BP2, RRAGD,
SCRIB, MIB1, GPANK1, MRE11, RASSF1, NR3C1, MAN1A1, IDH3G, BET1, DNM1L, IAPP, AP1B1, TBC1D17, BRAP, DYRK1B, DTNA, HILPDA, MBTPS2, USP3, ARID3B, SNX4, PIK3CB, WDR55, GNA12, DRC8,
FGF2, ARMCX6, PCDHB3, STK10, PRR12, ITSN1, ZNF672, GPC3, GLRX, AJAP1

Decreased expression (175):
PPP1R36, LTC4S, THNSL1, IGSF23, SPATS2L, ELFN1, WDR86, CDH9, UAP1L1, IFIT3, CDH7, DENND2B, RAC3, FOSL2, GGACT, SSUH2, POM121L2, ENPP3, CERS3, ACER1, FAM178B, NHLH1, IFI27, CHTF8, MIF,
FAM161B, SERTM1, TRAM1L1, SLC28A1, NPIPB9, SERPINE3, HMX2, MPPED1, TMC8, RGL4, EOLA1, TERB1, KCNA3, ARHGAP40, CFAP299, MTTP, H4C12, THAP10, DRC3, DAPL1, NRROS, TRPV2, CIMAP2, CCDC184, TRIM58,
SHE, TEX11, SCT, TTLL13, TMEM139, RIOK2, RPL22L1, WDR20, SNCAIP, NDUFA7, ERP44, GALNS, SLC25A13, RPL21, ARRDC4, LSM14B, ATP6V0B, MRPL18, STAC3, PPM1G, NACA, EEIG1, HSPD1, PSMB1, DNTTIP2,
SHISAL2A, SLC47A2, PPP1R3D, LPAR6, TCTA, ZDHHC9, DIS3L, GGT1, GCFC2, NPRL2, ATP5PF, DIXDC1, MAPK8IP3, RAB4A, FCGBP, ANKRD44, TMEM9B, RANGAP1, SDF2L1, MYH14, DOK1, SUCLA2, CHTOP, CYFIP2, PFN1,
EPM2A, RNASET2, DUSP23, GNA13, SNAP91, WDR5B, NFS1, NEU1, RPL35A, LHFPL3, GRB10, SEMA3A, RPL7, TKT, RRAGA, EIF2AK2, TRAPPC2, VMA21, RHOU, BRPF1, ENKUR, RPL36AL, GABRP, WASHC2C, STEEP1,
DENND3, ERVK3-1, CDC25B, ANAPC2, ZBTB49, PPP1R1A, CDS1, MDK, IFT74, NPM1, CCDC3, RPLP2, LSM3, RPL35, ARMC2, EVC2, SETBP1, NOL3, HSH2D, MRPL52, ADRA2B, ZFP69, PDCL2, ZC3H3, B4GALT3,
PPIL3, FKBP3, BDNF, MMD, CACYBP, RALY, VPS36, TRABD2B, TMEM147, IGLON5, GPC6, ZMYM5, MPDU1, NEK4, ADA2, RPRM, STK31, C3orf18, ALG9, ZFYVE16, FAM241A, SEPTIN8, PDLIM2, LAD1, LRFN5
